Set: Macitentan_SNU-423
Species: Homo sapiens
Database: Harmonizome dataset Tahoe Therapeutics Tahoe 100M Perturbation Atlas
Description: Macitentan perturbation in SNU-423 cell line (Tahoe Therapeutics)
Set type: drug perturbation
Association: gene-drug perturbation associations by differential expression of gene following drug perturbation
Measurement: gene expression by RNA-seq

Increased expression (100):
- IGFN1 (immunoglobulin like and fibronectin type III domain containing 1)
- CENPF (centromere protein F)
- NAV2 (neuron navigator 2)
- MKI67 (marker of proliferation Ki-67)
- VEGFA (vascular endothelial growth factor A)
- ANLN (anillin, actin binding protein)
- MSN (moesin)
- EEF1A1 (eukaryotic translation elongation factor 1 alpha 1)
- KCNMA1 (potassium calcium-activated channel subfamily M alpha 1)
- HIVEP2 (HIVEP zinc finger 2)
- TENT5A (terminal nucleotidyltransferase 5A)
- CKAP5 (cytoskeleton associated protein 5)
- KIF4A (kinesin family member 4A)
- HUWE1 (HECT, UBA and WWE domain containing E3 ubiquitin protein ligase 1)
- TOP2A (DNA topoisomerase II alpha)
- RLIM (ring finger protein, LIM domain interacting)
- TMED2 (transmembrane p24 trafficking protein 2)
- FN1 (fibronectin 1)
- YEATS2 (YEATS domain containing 2)
- ESYT2 (extended synaptotagmin 2)
- FHIP1A (FHF complex subunit HOOK interacting protein 1A)
- BRWD3 (bromodomain and WD repeat domain containing 3)
- ANO6 (anoctamin 6)
- ZMIZ1 (zinc finger MIZ-type containing 1)
- RPL21 (ribosomal protein L21)
- PPP2R5D (protein phosphatase 2 regulatory subunit B'delta)
- SRP54 (signal recognition particle 54)
- NGLY1 (N-glycanase 1)
- CCNL1 (cyclin L1)
- FTH1 (ferritin heavy chain 1)
- NRIP1 (nuclear receptor interacting protein 1)
- DIAPH3 (diaphanous related formin 3)
- ZNF451 (zinc finger protein 451)
- PPP1R15A (protein phosphatase 1 regulatory subunit 15A)
- RNF145 (ring finger protein 145)
- SLC41A2 (solute carrier family 41 member 2)
- CDKN2A (cyclin dependent kinase inhibitor 2A)
- SPAG5 (sperm associated antigen 5)
- KIFC1 (kinesin family member C1)
- RPL3 (ribosomal protein L3)
- PHRF1 (PHD and ring finger domains 1)
- OGFRL1 (opioid growth factor receptor like 1)
- SYNCRIP (synaptotagmin binding cytoplasmic RNA interacting protein)
- CASC3 (CASC3 exon junction complex subunit)
- CHST11 (carbohydrate sulfotransferase 11)
- CEP250 (centrosomal protein 250)
- PEX3 (peroxisomal biogenesis factor 3)
- FUBP1 (far upstream element binding protein 1)
- HNRNPDL (heterogeneous nuclear ribonucleoprotein D like)
- PDK3 (pyruvate dehydrogenase kinase 3)
- TPM3 (tropomyosin 3)
- RPL41 (ribosomal protein L41)
- USP9X (ubiquitin specific peptidase 9 X-linked)
- HNRNPA1 (heterogeneous nuclear ribonucleoprotein A1)
- ZNRF1 (zinc and ring finger 1)
- CAMTA1 (calmodulin binding transcription activator 1)
- UVRAG (UV radiation resistance associated)
- TPX2 (TPX2 microtubule nucleation factor)
- CD47 (CD47 molecule)
- PRR11 (proline rich 11)
- NUP58 (nucleoporin 58)
- DDX3Y (DEAD-box helicase 3 Y-linked)
- ARL5B (ARF like GTPase 5B)
- GTPBP2 (GTP binding protein 2)
- BZW1 (basic leucine zipper and W2 domains 1)
- EGLN1 (egl-9 family hypoxia inducible factor 1)
- NRP2 (neuropilin 2)
- OPTN (optineurin)
- OGT (O-linked N-acetylglucosamine (GlcNAc) transferase)
- EIF4B (eukaryotic translation initiation factor 4B)
- NCAPG2 (non-SMC condensin II complex subunit G2)
- HMMR (hyaluronan mediated motility receptor)
- ARRDC3 (arrestin domain containing 3)
- PCM1 (pericentriolar material 1)
- BPNT2 (3'(2'), 5'-bisphosphate nucleotidase 2)
- AMN1 (antagonist of mitotic exit network 1 homolog)
- UBA6 (ubiquitin like modifier activating enzyme 6)
- CENPI (centromere protein I)
- HJURP (Holliday junction recognition protein)
- DLGAP5 (DLG associated protein 5)
- BAG6 (BAG cochaperone 6)
- SFPQ (splicing factor proline and glutamine rich)
- MYH9 (myosin heavy chain 9)
- KDM6A (lysine demethylase 6A)
- SLTM (SAFB like transcription modulator)
- IQGAP3 (IQ motif containing GTPase activating protein 3)
- FNBP4 (formin binding protein 4)
- FBXO7 (F-box protein 7)
- AMPD3 (adenosine monophosphate deaminase 3)
- FSD1L (fibronectin type III and SPRY domain containing 1 like)
- KIF18A (kinesin family member 18A)
- ECD (ecdysoneless cell cycle regulator)
- DMTF1 (cyclin D binding myb like transcription factor 1)
- GRIPAP1 (GRIP1 associated protein 1)
- HNRNPR (heterogeneous nuclear ribonucleoprotein R)
- UAP1 (UDP-N-acetylglucosamine pyrophosphorylase 1)
- H1-4 (H1.4 linker histone, cluster member)
- ANKRD36B (ankyrin repeat domain 36B)
- TAB3 (TGF-beta activated kinase 1 (MAP3K7) binding protein 3)
- TBC1D19 (TBC1 domain family member 19)

Decreased expression (100):
- VIM (vimentin)
- GAPDH (glyceraldehyde-3-phosphate dehydrogenase)
- HLA-B (major histocompatibility complex, class I, B)
- TMSB10 (thymosin beta 10)
- MARCKS (myristoylated alanine rich protein kinase C substrate)
- IER3 (immediate early response 3)
- FTL (ferritin light chain)
- TPT1 (tumor protein, translationally-controlled 1)
- CD44 (CD44 molecule (IN blood group))
- AKAP12 (A-kinase anchoring protein 12)
- FRMD4A (FERM domain containing 4A)
- SPARC (secreted protein acidic and cysteine rich)
- VCL (vinculin)
- MT2A (metallothionein 2A)
- SOD2 (superoxide dismutase 2)
- ENO1 (enolase 1)
- PGK1 (phosphoglycerate kinase 1)
- GLIS3 (GLIS family zinc finger 3)
- IQCJ-SCHIP1 (IQCJ-SCHIP1 readthrough)
- B2M (beta-2-microglobulin)
- HLA-A (major histocompatibility complex, class I, A)
- ZMYND8 (zinc finger MYND-type containing 8)
- AHNAK (AHNAK nucleoprotein)
- UBC (ubiquitin C)
- RPL23 (ribosomal protein L23)
- RPS24 (ribosomal protein S24)
- RPL35A (ribosomal protein L35a)
- COL6A3 (collagen type VI alpha 3 chain)
- NDRG1 (N-myc downstream regulated 1)
- COL1A1 (collagen type I alpha 1 chain)
- HMGA2 (high mobility group AT-hook 2)
- AGAP1 (ArfGAP with GTPase domain, ankyrin repeat and PH domain 1)
- EGR1 (early growth response 1)
- BASP1 (brain abundant membrane attached signal protein 1)
- PTMA (prothymosin alpha)
- EXT1 (exostosin glycosyltransferase 1)
- RPLP2 (ribosomal protein lateral stalk subunit P2)
- HSP90B1 (heat shock protein 90 beta family member 1)
- STC1 (stanniocalcin 1)
- PNRC1 (proline rich nuclear receptor coactivator 1)
- ABCA1 (ATP binding cassette subfamily A member 1)
- TMSB4X (thymosin beta 4 X-linked)
- IGFBP3 (insulin like growth factor binding protein 3)
- RPS6 (ribosomal protein S6)
- RPL36A (ribosomal protein L36a)
- LOC112694756 (uncharaterized LOC112694756)
- ADM (adrenomedullin)
- CDH13 (cadherin 13)
- NAP1L1 (nucleosome assembly protein 1 like 1)
- SLC38A1 (solute carrier family 38 member 1)
- CANX (calnexin)
- SFTPA2 (surfactant protein A2)
- ACTG1 (actin gamma 1)
- CTSD (cathepsin D)
- IMMP2L (inner mitochondrial membrane peptidase subunit 2)
- RPLP1 (ribosomal protein lateral stalk subunit P1)
- GRIN2A (glutamate ionotropic receptor NMDA type subunit 2A)
- IFITM3 (interferon induced transmembrane protein 3)
- MORF4L2 (mortality factor 4 like 2)
- EIF1 (eukaryotic translation initiation factor 1)
- RPS8 (ribosomal protein S8)
- BICC1 (BicC family RNA binding protein 1)
- RPS12 (ribosomal protein S12)
- HLA-E (major histocompatibility complex, class I, E)
- DIAPH2 (diaphanous related formin 2)
- RPS21 (ribosomal protein S21)
- TANC2 (tetratricopeptide repeat, ankyrin repeat and coiled-coil containing 2)
- CALR (calreticulin)
- ZSWIM6 (zinc finger SWIM-type containing 6)
- IFIT3 (interferon induced protein with tetratricopeptide repeats 3)
- ASPH (aspartate beta-hydroxylase)
- NAMPT (nicotinamide phosphoribosyltransferase)
- RPL37A (ribosomal protein L37a)
- BTG1 (BTG anti-proliferation factor 1)
- RPL19 (ribosomal protein L19)
- IFI16 (interferon gamma inducible protein 16)
- RPS23 (ribosomal protein S23)
- RPL12 (ribosomal protein L12)
- RPS27A (ribosomal protein S27a)
- ITGA3 (integrin subunit alpha 3)
- SFRP1 (secreted frizzled related protein 1)
- HSPA5 (heat shock protein family A (Hsp70) member 5)
- GNAS (GNAS complex locus)
- VDAC1 (voltage dependent anion channel 1)
- SCD (stearoyl-CoA desaturase)
- PLIN2 (perilipin 2)
- EIF4A1 (eukaryotic translation initiation factor 4A1)
- SLC38A2 (solute carrier family 38 member 2)
- SERPINE1 (serpin family E member 1)
- RPS3 (ribosomal protein S3)
- TPM4 (tropomyosin 4)
- RPS25 (ribosomal protein S25)
- RPS13 (ribosomal protein S13)
- PTPRK (protein tyrosine phosphatase receptor type K)
- RAI14 (retinoic acid induced 14)
- ARL4C (ARF like GTPase 4C)
- SQSTM1 (sequestosome 1)
- COL1A2 (collagen type I alpha 2 chain)
- FNDC3B (fibronectin type III domain containing 3B)
- RPS19 (ribosomal protein S19)
